Organism: Homo sapiens
Source: Harmonizome dataset Carcinogenome Chemical Perturbation Carcinogenicity Signatures
Set type: small molecule perturbation
Association: gene-small molecule perturbation associations by differential expression of gene following small molecule perturbation
Measurement: gene expression by L1000 assay

Increased expression (10):
RRS1, SSBP2, CADM1, ABCC5, MYC, ACAA1, PRKAR2B, C1QA, NDUFAF4, CHN1

Decreased expression (14):
- STUB1 (STIP1 homology and U-box containing protein 1)
- DSG2 (desmoglein 2)
- HAT1 (histone acetyltransferase 1)
- HSPA8 (heat shock protein family A (Hsp70) member 8)
- BASP1 (brain abundant membrane attached signal protein 1)
- TRAPPC3 (trafficking protein particle complex subunit 3)
- WASHC4 (WASH complex subunit 4)
- IGFBP7 (insulin like growth factor binding protein 7)
- CD58 (CD58 molecule)
- SH3D19 (SH3 domain containing 19)
- VDAC1 (voltage dependent anion channel 1)
- TUBA4A (tubulin alpha 4a)
- ADH5 (alcohol dehydrogenase 5 (class III), chi polypeptide)
- TLE1 (TLE family member 1, transcriptional corepressor)

Gene list: CRCGN016_MCF10A.TP53.M_24H:G01
theophylline 101.98 um perturbation at 24 h in MCF10A.TP53.M (Carcinogenome)
